Gene set: CRCGN015_HEPG2_48H:K18
Species: Homo sapiens
Database: Harmonizome dataset Carcinogenome Chemical Perturbation Carcinogenicity Signatures
Description: isobutyraldehyde 11.31 um perturbation at 48 h in HEPG2 (Carcinogenome)
Set type: small molecule perturbation
Association: gene-small molecule perturbation associations by differential expression of gene following small molecule perturbation
Measurement: gene expression by L1000 assay

Increased expression (49):
- MCOLN1 (mucolipin TRP cation channel 1)
- SCRN1 (secernin 1)
- NR1H2 (nuclear receptor subfamily 1 group H member 2)
- LGMN (legumain)
- ST3GAL5 (ST3 beta-galactoside alpha-2,3-sialyltransferase 5)
- PACSIN3 (protein kinase C and casein kinase substrate in neurons 3)
- GTPBP8 (GTP binding protein 8)
- LSR (lipolysis stimulated lipoprotein receptor)
- NANOG (Nanog homeobox)
- POLG2 (DNA polymerase gamma 2, accessory subunit)
- NOSIP (nitric oxide synthase interacting protein)
- ADAT1 (adenosine deaminase tRNA specific 1)
- CLASRP (CLK4 associating serine/arginine rich protein)
- ETS1 (ETS proto-oncogene 1, transcription factor)
- FOXH1 (forkhead box H1)
- PTK2B (protein tyrosine kinase 2 beta)
- SYK (spleen associated tyrosine kinase)
- TAGLN3 (transgelin 3)
- CAPN6 (calpain 6)
- DNMT3A (DNA methyltransferase 3 alpha)
- SLC5A6 (solute carrier family 5 member 6)
- SIRT1 (sirtuin 1)
- FZD1 (frizzled class receptor 1)
- PRR7 (proline rich 7, synaptic)
- CORO1A (coronin 1A)
- PHYHIP (phytanoyl-CoA 2-hydroxylase interacting protein)
- SNX7 (sorting nexin 7)
- GABRA4 (gamma-aminobutyric acid type A receptor subunit alpha4)
- DFFB (DNA fragmentation factor subunit beta)
- PPBP (pro-platelet basic protein)
- GDAP1 (ganglioside induced differentiation associated protein 1)
- POGLUT1 (protein O-glucosyltransferase 1)
- BRS3 (bombesin receptor subtype 3)
- PRDM5 (PR/SET domain 5)
- LYN (LYN proto-oncogene, Src family tyrosine kinase)
- ADPRH (ADP-ribosylarginine hydrolase)
- FGR (FGR proto-oncogene, Src family tyrosine kinase)
- OXR1 (oxidation resistance 1)
- PDE1B (phosphodiesterase 1B)
- ZIM3 (zinc finger imprinted 3)
- CD8A (CD8 subunit alpha)
- IL2RB (interleukin 2 receptor subunit beta)
- MYL9 (myosin light chain 9)
- R3HCC1L (R3H domain and coiled-coil containing 1 like)
- PLEKHA2 (pleckstrin homology domain containing A2)
- GNA13 (G protein subunit alpha 13)
- DNAJA3 (DnaJ heat shock protein family (Hsp40) member A3)
- QTRT2 (queuine tRNA-ribosyltransferase accessory subunit 2)
- UTF1 (undifferentiated embryonic cell transcription factor 1)

Decreased expression (10):
PCCB, FASTKD5, KEAP1, ALDH7A1, LOC124907782, DCTN3, MT1X, CUEDC2, TSR3, MGAT4B
